Organism: Homo sapiens
Source: Harmonizome dataset LINCS L1000 CMAP Signatures of Differentially Expressed Genes for Small Molecules
Set type: small molecule perturbation
Association: gene-small molecule associations by differential expression of gene following small molecule perturbation
Measurement: gene expression by L1000 assay

Increased expression (26):
- 1060P11.3
- ASNS (asparagine synthetase (glutamine-hydrolyzing))
- CDKN1A (cyclin dependent kinase inhibitor 1A)
- COL4A5 (collagen type IV alpha 5 chain)
- DDIT4 (DNA damage inducible transcript 4)
- DUSP1 (dual specificity phosphatase 1)
- DUSP4 (dual specificity phosphatase 4)
- FKBP11 (FKBP prolyl isomerase 11)
- FOSL1 (FOS like 1, AP-1 transcription factor subunit)
- GADD45A (growth arrest and DNA damage inducible alpha)
- H2BC21 (H2B clustered histone 21)
- HMOX1 (heme oxygenase 1)
- HOMER3 (homer scaffold protein 3)
- IGL (immunoglobulin lambda locus)
- ISG20 (interferon stimulated exonuclease gene 20)
- KLF4 (KLF transcription factor 4)
- LOC100505650
- PAWR (pro-apoptotic WT1 regulator)
- PHGDH (phosphoglycerate dehydrogenase)
- PLK2 (polo like kinase 2)
- PRAF2 (PRA1 domain family member 2)
- PRUNE2 (prune homolog 2 with BCH domain)
- RAP1GAP (RAP1 GTPase activating protein)
- RGS2 (regulator of G protein signaling 2)
- STC2 (stanniocalcin 2)
- ZMAT3 (zinc finger matrin-type 3)

Decreased expression (73):
MCM2, CENPN, TK1, HELLS, CEP55, RAD54B, FANCI, PRPF4, PBK, MAD2L1, TRIP13, RRM1, NUSAP1, C3, TOP2A, KIF11, CDC45, NDC80, EIF1AX, DSCC1, DUT, RFC5, PRIM1, POLE2, CKS1B,
SMC2, TFPI2, RAD51AP1, NCAPD3, CDCA4, BRCA1, CENPA, CENPU, PTP4A2, GLUD1, AURKB, KIF2C, ZWINT, DHFR, EXO1, MCM10, CDK1, DTL, BIRC5, NCAPG, ASF1B, SNRNP25, KIF18B, GINS2, MELK,
RRM2, SPC25, KIF15, BUB1, SLBP, OIP5, IMPA2, GINS1, SPAG5, NEK2, IL1R1, CHEK1, FEN1, CCNA2, RAD51, ACAT2, UBE2C, IGF1, CDCA8, ADIRF, NCAPG2, NEMP1, NCAPH

Set: BRD-K61401890_-666_MCF7_24.0_h_10.0_um
